Gene list: glycerol
Species: Homo sapiens
Database: Harmonizome dataset LINCS L1000 CMAP Chemical Perturbation Consensus Signatures
Description: A triol with a structure of propane substituted at positions 1, 2 and 3 by hydroxy groups. (Chemical Entities of Biological Interest Ontology, CHEBI_17754)
Set type: small molecule perturbation
Association: gene-small molecule associations by differential expression of gene following small molecule perturbation
Measurement: gene expression by L1000 assay

Decreased expression (2):
- ZNF586 (zinc finger protein 586)
- MAP7 (microtubule associated protein 7)
